Set: BRD-A13122391_16-HYDROXYTRIPTOLIDE_RKO_6.0_h_0.0799999982119_um
Species: Homo sapiens
Database: Harmonizome dataset LINCS L1000 CMAP Signatures of Differentially Expressed Genes for Small Molecules
Set type: small molecule perturbation
Association: gene-small molecule associations by differential expression of gene following small molecule perturbation
Measurement: gene expression by L1000 assay

Increased expression (106):
PECAM1 BEX4 LXN FEZ1 CXADR IFITM1 COLEC12 SPARC GJA1 PXMP2 PCP4 1060P11.3 ITM2C LDLRAD4 TUBA1A TMEFF1 IFIT1 HLA-DQA1 GPM6A MN1 MAGEA3 ADIRF ALDH5A1 CCN2 EXPH5
SPON1 SAMSN1 MAGEA6 CEP15 ARMCX1 ABLIM1 IFITM2 THBS1 ZNF331 ID3 PPP1R3C GNAS NGRN COL11A1 INHBA SERPINB9 PXDN AEBP1 NT5E NMU MSN MMP11 DKK3 TST CDC20
RARRES2 NDN CLDN3 WLS UGT2B17 EZR ADK CA2 ACKR3 THBS2 OLFM4 PRKACB HMGN5 KRT19 CCP110 ITM2A MME RSAD2 KRT8 NEBL EMP1 ANG MXRA5 MAGED2 EPYC
ADA2 MSMB COL1A1 IDH2 SLC27A2 FRZB COL10A1 SELENBP1 TMSB15A CEACAM7 FABP5 SSPN RRAGD SCD CYTIP ANGPTL2 CERS6 CERS2 PCK1 IFITM3 FAR2 IFI27 RGS1 ECM1 SH3BGRL
CREM EDNRA CSRP2 ASPN CD200 CD24

Decreased expression (76):
XIST, IGLV1-40, IGKV4-1, CDCA4, GEM, NBPF10, S100A6, TOP1, DKK1, FHL2, PLPP3, TRIB1, OBSL1, DUSP6, MAFF, SPRY2, IGKV3-20, CEBPB, JUN, LMO4, EGR1, CDC42EP3, NUP62, EIF4G1, JMJD6,
POLR1D, TCN1, SLC7A1, UGCG, NAV2, RRS1, ENC1, MYC, LTF, TIMM9, BCLAF1, FOSL1, NFATC3, RGS2, KLF10, EGFR, CDC42EP4, WNT5A, CX3CR1, MAP2K3, IGHM, NIBAN1, ALOX5AP, HMOX1, GRWD1,
KLF4, HPRT1, PLSCR3, TIMM22, RPL36, CCL19, PAM, SPEN, IER2, GLIPR1, SERTAD2, NOTCH2, COPS7A, CXCL8, IFRD1, MCL1, WEE1, SUV39H1, SCAND1, NRN1, PRR7, KEAP1, EFHD2, BHLHE40, IGKC,
RCAN1
